Organism: Homo sapiens
Source: Harmonizome dataset Tahoe Therapeutics Tahoe 100M Perturbation Atlas
Set type: drug perturbation
Association: gene-drug perturbation associations by differential expression of gene following drug perturbation
Measurement: gene expression by RNA-seq

Increased expression (100):
PDE4D, MCL1, PDE10A, ARHGAP26, CRIM1, ITGA2, KYNU, TFPI, NRIP1, SMAD3, MYH9, FNDC3B, CEMIP, RPL4, ELL2, STC1, VMP1, IMMP2L, AHNAK, MSN, GRAMD1B, RNF145, SPTBN1, MAP4K4, NPM1,
DGKD, TGM2, KANK1, WWC1, BMP6, DOCK4, RPL3, ASPH, WWTR1, PHLDB2, RFFL, AXL, PCBP2, PDZD8, WWOX, AKAP13, TCIM, PDLIM5, EIF4A1, KLF7, ATP2B1, VCL, FAT1, DOCK5, TBC1D8,
DYNC1H1, HUWE1, RIMKLB, HIVEP2, EEF2, RASA2, HNRNPA1, PALM2AKAP2, MYL6, UBASH3B, EIF4B, PITPNC1, CYP24A1, ITPRID2, EEF1A1, UACA, ITGB5, PTPN12, POTEF, PPP1R15A, TM4SF1, IRAK2, MICAL2, DCBLD2, GABRB3,
JAG1, EIF4G2, PLOD2, SMOC1, PHLDA1, ERRFI1, NPC1, IPO7, BCL2L1, EPAS1, PPFIBP1, CAPRIN2, SPRED1, RPL23, MPRIP, MLPH, RPS3, PM20D1, SFPQ, ACTN4, TOP1, NR3C1, ENO1, DPY19L1, RALGAPA2

Decreased expression (100):
NDRG1, TMSB10, IGFBP3, GAPDH, VIM, IGFBP4, HSP90B1, RPS6, MDM2, RRBP1, CA12, ERO1A, FTL, GOLGA4, FTH1, ANXA2, SERPINE1, S100A6, KRT81, S100A10, ANXA4, SPAG9, TXNRD1, BTG1, HMGA1,
RAB1A, ZMYND8, EGFR, HSPA5, TNS3, ALDH1A1, AP2B1, PFN1, KCTD9, MT1X, RPS19, ZCCHC7, MAP1B, TRIO, MARCKS, TPT1, ZFP36L1, MYADM, AUTS2, NFAT5, MORF4L2, CALU, CCDC88A, NAP1L1, IQGAP1,
PGK1, PAPPA, VDAC1, BIRC6, AKR1C2, PNRC1, WSB1, ACBD3, GFPT1, KLF6, SBF2, LMAN1, ABTB3, POLR2A, EHBP1, NUCKS1, HDLBP, RAI14, KDM3A, GNAS, FBXL2, LOC112694756, H1-0, GPC6, USP3,
CANX, SQSTM1, SETD5, SEC31A, MYO1E, PRKCA, TPM4, BASP1, RAI1, HSPD1, NUFIP2, SDCBP, MON2, CAVIN1, LMNA, RPL8, ATP1B1, THOC2, WDR45B, RPLP1, AP3B1, HIBADH, RPL32, UBE2E2, RAP1B

Gene set: Gallic acid_A549
Gallic acid perturbation in A549 cell line (Tahoe Therapeutics)
